Organism: Homo sapiens
Source: Enrichr library RNAseq Automatic GEO Signatures Human
Set type: genes differentially expressed between conditions of a GEO RNA-seq study

Up-regulated or higher (250):
PNMA2, MICAL2, RBFOX2, SCAMP5, BMF, FAM167A, THEM4, TNFRSF17, RP5-862P8.2, ANXA5, RPS4Y1, DHRS2, SWAP70, PPP4R4, ZNF532, CHI3L2, KCNMB4, LRIG1, PLEKHG1, CD40, BCL6, SPON1, CKAP4, TSPAN33, CD3E,
TNFSF8, CA2, NAPSB, MED12L, NLRP4, MAGEE1, TMBIM1, LGMN, ZNF516, FGR, RUBCNL, ANKS6, FBP1, PROSER2, BTNL9, NFATC1, FCRLA, ITGAL, CYB5A, FCRL1, USP2, SVIP, NUGGC, AMZ2P1, TBL1X,
PNPLA4, FAM194C, PRKAR2B, PPP1R13B, ARHGEF3, RP11-145E5.5, ARHGAP24, NCKAP5, IGF2BP1, SNRPN, TXLNGY, IGLV3-1, FAM135A, HIVEP3, ZDBF2, NKAIN2, RP11-415I12.2, AICDA, TMEM38A, IGHV3-66, DSTN, C9orf72, DDX3Y, NEDD4L, PYHIN1,
HLA-DMB, FANCD2P2, NOP56P1, AP1S3, MORN4, SPATA13, MGST1, EMP3, RAB30, S100A10, IKZF3, MPZL3, MFHAS1, IGKC, VNN2, RASGRP3, TLR10, ERMN, PKHD1L1, SCRN1, PRKCQ, BMPR1A, TTC9, IFNGR2, CCDC85A,
PPP1R16B, SIPA1L2, ELL3, ARHGAP6, PEG10, CYP26A1, PTPRC, NUDT11, UTY, FAR2P2, LY86, GCSAM, ALDH2, PRSS21, SESN3, YOD1, HVCN1, MS4A1, COTL1, SMAD3, IL1RAPL2, RIPOR2, WWC1, POU2F2, RNF19B,
KDM5D, NDST1, RASSF6, IGKV3-20, TM6SF1, ZNF718, EIF1AY, SMPDL3A, BIRC3, RAB11FIP1, LTA, APLP2, SALL3, ACACB, NCOA3, GLYATL1B, NALF2, ZNF385B, SIGLEC10, PIK3R5, KHDRBS3, USP9Y, HLTF, HTR3A, GM2A,
KRT9, RAB11FIP4, IGKV3D-20, ZCCHC14, VCL, PYGL, DTX4, WNT5A, NLRP2, STIM1, RTL6, RRAS2, MTAP, CSMD1, MAP1B, S1PR2, SRL, HLA-DRB4, IRF4, TNFRSF13C, DRC10, CDKN2B, SIX2, IGLC1, ANKEF1,
DST, JCHAIN, LCK, STXBP6, C3orf52, TNS3, DLG2, RFTN1, LRP4, JAML, NLRP7, PRDM10, FRZB, ZFAND4, RPP25, EDA, KLRC3, SERPINB9, ANKRD36BP2, CYTIP, EIF5A2, CD1C, CDKN2A, PPFIBP2, SLC22A15,
PRKY, KCNN3, SPATA12, ZNF804A, RERG, ADAM19, MAP1A, MOCS1, SLC2A5, CPPED1, IGKV3D-11, RGS13, HLA-DRB3, NETO2, SERPINA9, TDRD6, BASP1, SHISA9, ABCA1, PLEK, FBLN5, IGHV3-21, CPEB4, PCDHGC3, C14orf132,
TMSB4Y, ID4, TBX20, RP11-15J10.1, GALNT12, LINC02693, BTG2, PGPEP1, MEGF11, PDGFD, SCIMP, DAZL, RIMKLB, BLK, IRF8, NLRP11, OAT, DEPTOR, CCNB3, C10orf71, ZFP92, IGKV2-29, ZFY, PCNX2, FNDC1

Down-regulated or lower (250):
SLC25A24, UBE2L6, TSPYL4, TBC1D4, SH2D4B, LDLRAD4, CMPK2, SYNJ2BP, ADPRH, GOLGA8S, PSD3, CFAP20DC, TNFRSF21, TRIM44, TBC1D3, ANO2, POGLUT2, KCTD12, PDE7A, CH17-60O17.7, PHACTR1, FAAH2, LAIR1, GAS7, ZNF595,
SFMBT2, RHOBTB3, DTD1, MARVELD1, GPD2, TENM4, MCIDAS, GIMAP6, TTC39C, LIMCH1, ANXA4, RCSD1, RGPD1, ZC3HAV1L, PHYH, CTNNA1, TCEAL8, ZNF215, TARDBPP2, CRYBG3, RHOB, RAB29, LILRA2, HENMT1, ZMAT1,
APOBEC3B, NEURL1B, CNTLN, BMAL2, MMRN1, ARPP21, MSH2, STAT5A, PCLO, GLDC, SOCS2, DHX32, MAML2, PHACTR2, HFE, SERPINB6, PARP14, ESAM, CD9, FJX1, PTMS, SMIM10, SHC3, ATP8A2, SLFN13,
DUSP6, CBR3, CHN1, TNFAIP3, UBASH3B, PRDM1, SQOR, EPB41L5, SHISA3, IL1B, RP11-673E1.3, PDLIM1, CELF2, DNTT, CAMK1D, PLAGL1, ZMYND11, CCN2, HSPA4L, TCF4, CYP4F35P, VAV3, NAV2, GPR63, HOXC11,
LRRC8B, MTCO1P12, APOL3, IRS2, OSBPL1A, BCL2L2, SLC46A3, GBP4, MYO6, SPRY4, CPNE2, DMXL2, GALC, POGLUT3, LZTFL1, AIG1, MAPKAPK2, DDX60L, OAS3, LIMD1, TSC22D1, PRRG4, CGAS, TRAF3IP2, AFF1,
RASSF8, FUCA2, MGST3, SYNJ2, MLKL, CCL28, KIAA1549, FHOD3, DRAXIN, DEPP1, HERC6, GNB4, CCR1, NIBAN1, TMEM185B, ULK2, GLUL, ITPRIPL2, RAG1, CR1, PPFIBP1, RCN1, TES, TEX30, ZNF629,
RNF152, GAB2, PERP, RASAL2, GSTM1, MYEF2, LRRC8C, GIMAP2, PRDM8, TCEAL1, BLACE, SLC25A30, ZC2HC1A, FADS1, CD58, CDKN1B, LRP6, UBXN10, CLEC2B, DUSP1, SEPTIN8, CPA6, C1orf21, RAB13, TUNAR,
CMTM7, C2CD2, TMEM273, NBPF14, CD24, CAP2, VIM, POU2AF3, SNX9, ENAH, MEX3A, ESR1, SPTBN1, TLR3, ALKAL2, BCL2, NMI, CORO2B, SYNE3, NRN1, GTSF1, MAGEH1, FADS2, CCNJL, TSPAN8,
NBPF4, CCDC112, TSPAN5, CTSO, ELK3, ANTXR2, SH3YL1, ANKRD20A5P, TOX, SPIN2B, GALNT14, PAQR8, CTBP2, OPTN, BIVM, ENPEP, GALM, DCTD, CHST15, PLXDC1, RAG2, ZEB2, TTC28, RBM11, SLFN11,
ATL3, STOX1, FRMD4B, GNG2, CACHD1, RAB27A, TSPAN13, PHLDA1, DOCK10, OPN3, ARHGAP10, ZNF704, VDR, LY75, TBC1D30, CYP4F29P, NAV1, PKIA, FNBP1L, GYPE, ARSD, UXS1, GAB3, NOL4L, AKAP12

Set: Data Lymphoma Cell Lines GSE114265 1
Study: GSE114265
